Organism: Homo sapiens
Source: Enrichr library LINCS L1000 Chem Pert
Set type: genes differentially expressed after treatment with a drug or compound
Resource: https://clue.io/

Up-regulated or higher (126):
- MAIP1 (matrix AAA peptidase interacting protein 1)
- HSPG2 (heparan sulfate proteoglycan 2)
- PKP3 (plakophilin 3)
- CCND2 (cyclin D2)
- SEC23A (SEC23 homolog A, COPII component)
- LOXL1 (lysyl oxidase like 1)
- HNRNPAB (heterogeneous nuclear ribonucleoprotein A/B)
- EP300 (EP300 lysine acetyltransferase)
- NOS3 (nitric oxide synthase 3)
- SLC27A3 (solute carrier family 27 member 3)
- CYP2W1 (cytochrome P450 family 2 subfamily W member 1)
- ARHGAP28 (Rho GTPase activating protein 28)
- PRAF2 (PRA1 domain family member 2)
- CTNNAL1 (catenin alpha like 1)
- PPCDC (phosphopantothenoylcysteine decarboxylase)
- AKR1B1 (aldo-keto reductase family 1 member B)
- DLEC1 (DLEC1 cilia and flagella associated protein)
- NALF1 (NALCN channel auxiliary factor 1)
- CENPS (centromere protein S)
- MYO1F (myosin IF)
- FAM149B1 (family with sequence similarity 149 member B1)
- FNBP1 (formin binding protein 1)
- CDHR1 (cadherin related family member 1)
- LAMB4 (laminin subunit beta 4)
- AMZ2 (archaelysin family metallopeptidase 2)
- ATP11A (ATPase phospholipid transporting 11A)
- BSPRY (B-box and SPRY domain containing)
- CDH3 (cadherin 3)
- ACSF2 (acyl-CoA synthetase family member 2)
- CD44 (CD44 molecule (IN blood group))
- ITIH4 (inter-alpha-trypsin inhibitor heavy chain 4)
- MVB12B (multivesicular body subunit 12B)
- TNK2 (tyrosine kinase non receptor 2)
- PTK2B (protein tyrosine kinase 2 beta)
- BAP1 (BRCA1 associated deubiquitinase 1)
- SH3BP5 (SH3 domain binding protein 5)
- CDC40 (cell division cycle 40)
- KIF5C (kinesin family member 5C)
- COL10A1 (collagen type X alpha 1 chain)
- HSP90B1 (heat shock protein 90 beta family member 1)
- CCND1 (cyclin D1)
- CSN1S1 (casein alpha s1)
- TBC1D1 (TBC1 domain family member 1)
- BTD (biotinidase)
- ASXL2 (ASXL transcriptional regulator 2)
- DIPK2B (divergent protein kinase domain 2B)
- ACTG1 (actin gamma 1)
- MIA2 (MIA SH3 domain ER export factor 2)
- CEP68 (centrosomal protein 68)
- TRIM13 (tripartite motif containing 13)
- REG1CP (regenerating family member 1 gamma, pseudogene)
- ADCY2 (adenylate cyclase 2)
- C11ORF48
- POLD4 (DNA polymerase delta 4, accessory subunit)
- HNF4G (hepatocyte nuclear factor 4 gamma)
- FBXL12 (F-box and leucine rich repeat protein 12)
- ATG9A (autophagy related 9A)
- HSD17B11 (hydroxysteroid 17-beta dehydrogenase 11)
- CAPZA2 (capping actin protein of muscle Z-line subunit alpha 2)
- COL8A2 (collagen type VIII alpha 2 chain)
- ANKRA2 (ankyrin repeat family A member 2)
- ESR1 (estrogen receptor 1)
- DGCR11 (DiGeorge syndrome critical region gene 11)
- CNPY2 (canopy FGF signaling regulator 2)
- AP2S1 (adaptor related protein complex 2 subunit sigma 1)
- CLN3 (CLN3 lysosomal/endosomal transmembrane protein, battenin)
- ZNF586 (zinc finger protein 586)
- COPZ2 (coat protein complex I subunit zeta 2)
- NUSAP1 (nucleolar and spindle associated protein 1)
- AURKA (aurora kinase A)
- ASRGL1 (asparaginase and isoaspartyl peptidase 1)
- C6orf47 (chromosome 6 open reading frame 47)
- SYNGR3 (synaptogyrin 3)
- DNAH9 (dynein axonemal heavy chain 9)
- ABCA1 (ATP binding cassette subfamily A member 1)
- BAHCC1 (BAH domain and coiled-coil containing 1)
- SNCA (synuclein alpha)
- ENDOU (endonuclease, poly(U) specific)
- JPT2 (Jupiter microtubule associated homolog 2)
- AQP1 (aquaporin 1 (Colton blood group))
- IGHM (immunoglobulin heavy constant mu)
- AP1M2 (adaptor related protein complex 1 subunit mu 2)
- UBQLN2 (ubiquilin 2)
- LAP3 (leucine aminopeptidase 3)
- CEP72 (centrosomal protein 72)
- HDGFL3 (HDGF like 3)
- IER3IP1 (immediate early response 3 interacting protein 1)
- ANKRD12 (ankyrin repeat domain 12)
- ADH5 (alcohol dehydrogenase 5 (class III), chi polypeptide)
- PHGDH (phosphoglycerate dehydrogenase)
- TCERG1 (transcription elongation regulator 1)
- ERGIC3 (ERGIC and golgi 3)
- REEP5 (receptor accessory protein 5)
- EPOR (erythropoietin receptor)
- STK38 (serine/threonine kinase 38)
- DKK3 (dickkopf Wnt signaling pathway inhibitor 3)
- VWA7 (von Willebrand factor A domain containing 7)
- HOMER2 (homer scaffold protein 2)
- ERLIN1 (ER lipid raft associated 1)
- MELK (maternal embryonic leucine zipper kinase)
- PIH1D1 (PIH1 domain containing 1)
- KLRC3 (killer cell lectin like receptor C3)
- CARMIL1 (capping protein regulator and myosin 1 linker 1)
- RBMX (RNA binding motif protein X-linked)
- ARF4 (ARF GTPase 4)
- NREP (neuronal regeneration related protein)
- UBE2C (ubiquitin conjugating enzyme E2 C)
- CALM3 (calmodulin 3)
- CTF1 (cardiotrophin 1)
- BNC2 (basonuclin zinc finger protein 2)
- ENSA (endosulfine alpha)
- CEP76 (centrosomal protein 76)
- CLDN7 (claudin 7)
- CLU (clusterin)
- DNAI2 (dynein axonemal intermediate chain 2)
- CAPG (capping actin protein, gelsolin like)
- GABRB3 (gamma-aminobutyric acid type A receptor subunit beta3)
- DICER1 (dicer 1, ribonuclease III)
- APOE (apolipoprotein E)
- JUN (Jun proto-oncogene, AP-1 transcription factor subunit)
- CCR9 (C-C motif chemokine receptor 9)
- CCL25 (C-C motif chemokine ligand 25)
- AASS (aminoadipate-semialdehyde synthase)
- CAPN10 (calpain 10)
- TCF12 (transcription factor 12)
- CD81 (CD81 molecule)

Down-regulated or lower (82):
- ABCC6 (ATP binding cassette subfamily C member 6)
- ABCC8 (ATP binding cassette subfamily C member 8)
- ACTL7A (actin like 7A)
- ADD3 (adducin 3)
- ADK (adenosine kinase)
- ADO (2-aminoethanethiol dioxygenase)
- ADSL (adenylosuccinate lyase)
- AFF1 (ALF transcription elongation factor 1)
- AGXT (alanine--glyoxylate aminotransferase)
- ALDH18A1 (aldehyde dehydrogenase 18 family member A1)
- ANKRD2 (ankyrin repeat domain 2)
- AP1S2 (adaptor related protein complex 1 subunit sigma 2)
- ARHGAP26 (Rho GTPase activating protein 26)
- ARHGDIB (Rho GDP dissociation inhibitor beta)
- ASB1 (ankyrin repeat and SOCS box containing 1)
- ATF4 (activating transcription factor 4)
- BABAM2 (BRISC and BRCA1 A complex member 2)
- BLNK (B cell linker)
- BLOC1S1 (biogenesis of lysosomal organelles complex 1 subunit 1)
- CADM4 (cell adhesion molecule 4)
- CAPN1 (calpain 1)
- CD7 (CD7 molecule)
- CDC42BPA (CDC42 binding protein kinase alpha)
- CDH2 (cadherin 2)
- CHL1 (cell adhesion molecule L1 like)
- CIB2 (calcium and integrin binding family member 2)
- CMPK1 (cytidine/uridine monophosphate kinase 1)
- COPB2 (coat protein complex I subunit beta 2)
- CPNE3 (copine 3)
- CRYZ (crystallin zeta)
- CTSD (cathepsin D)
- CTTN (cortactin)
- DAXX (death domain associated protein)
- DDX3X (DEAD-box helicase 3 X-linked)
- DOCK6 (dedicator of cytokinesis 6)
- DPM3 (dolichyl-phosphate mannosyltransferase subunit 3, regulatory)
- DPT (dermatopontin)
- EGFR (epidermal growth factor receptor)
- EIF1 (eukaryotic translation initiation factor 1)
- EPB41L1 (erythrocyte membrane protein band 4.1 like 1)
- EYA2 (EYA transcriptional coactivator and phosphatase 2)
- FH (fumarate hydratase)
- FMO2 (flavin containing dimethylaniline monoxygenase 2)
- FOXG1 (forkhead box G1)
- GFPT1 (glutamine--fructose-6-phosphate transaminase 1)
- GLRA2 (glycine receptor alpha 2)
- GNG11 (G protein subunit gamma 11)
- GREB1 (growth regulating estrogen receptor binding 1)
- GTF2E2 (general transcription factor IIE subunit 2)
- GUSBP11 (GUSB pseudogene 11)
- HBS1L (HBS1 like translational GTPase)
- HLA-DMA (major histocompatibility complex, class II, DM alpha)
- HOXD10 (homeobox D10)
- ITPKC (inositol-trisphosphate 3-kinase C)
- JMJD6 (jumonji domain containing 6, arginine demethylase and lysine hydroxylase)
- KCNN4 (potassium calcium-activated channel subfamily N member 4)
- LDHC (lactate dehydrogenase C)
- LHFPL6 (LHFPL tetraspan subfamily member 6)
- LOC220594
- MAPKAPK2 (MAPK activated protein kinase 2)
- NRSN2 (neurensin 2)
- NUS1P3 (NUS1 pseudogene 3)
- OXCT1 (3-oxoacid CoA-transferase 1)
- PCM1 (pericentriolar material 1)
- PPP2R5D (protein phosphatase 2 regulatory subunit B'delta)
- PTK2 (protein tyrosine kinase 2)
- PTPRO (protein tyrosine phosphatase receptor type O)
- RALGDS (ral guanine nucleotide dissociation stimulator)
- RECK (reversion inducing cysteine rich protein with kazal motifs)
- SKIC2 (SKI2 subunit of superkiller complex)
- TEAD3 (TEA domain transcription factor 3)
- XK (X-linked Kx blood group antigen, Kell and VPS13A binding protein)
- ZNF783 (zinc finger protein 783)
- ZNF79 (zinc finger protein 79)
- ZNHIT2 (zinc finger HIT-type containing 2)
- ZNHIT3 (zinc finger HIT-type containing 3)
- ZNHIT6 (zinc finger HIT-type containing 6)
- ZPBP (zona pellucida binding protein)
- ZSCAN12 (zinc finger and SCAN domain containing 12)
- ZSCAN16 (zinc finger and SCAN domain containing 16)
- ZYX (zyxin)
- ZZEF1 (zinc finger ZZ-type and EF-hand domain containing 1)

Set: CPC006 HT115 6H-mln2238-10.0
